Organism: Homo sapiens
Source: Enrichr library LINCS L1000 Chem Pert
Set type: genes differentially expressed after treatment with a drug or compound
Resource: https://clue.io/

Up-regulated or higher (58):
- ACO2 (aconitase 2)
- ADAP1 (ArfGAP with dual PH domains 1)
- ADH5 (alcohol dehydrogenase 5 (class III), chi polypeptide)
- ADRA2A (adrenoceptor alpha 2A)
- ADRA2B (adrenoceptor alpha 2B)
- AGRN (agrin)
- ANP32A (acidic nuclear phosphoprotein 32 family member A)
- APEH (acylaminoacyl-peptide hydrolase)
- ARFIP1 (ARF interacting protein 1)
- ARID5B (AT-rich interaction domain 5B)
- ASB4 (ankyrin repeat and SOCS box containing 4)
- ATF5 (activating transcription factor 5)
- ATF7IP (activating transcription factor 7 interacting protein)
- ATOSB (atos homolog B)
- ATP6V0E1 (ATPase H+ transporting V0 subunit e1)
- ATP6V1F (ATPase H+ transporting V1 subunit F)
- AURKA (aurora kinase A)
- BTBD2 (BTB domain containing 2)
- BTF3P11 (basic transcription factor 3 pseudogene 11)
- BUB1 (BUB1 mitotic checkpoint serine/threonine kinase)
- C11orf71 (chromosome 11 open reading frame 71)
- CASP6 (caspase 6)
- CCDC144A (coiled-coil domain containing 144A)
- CCNB1 (cyclin B1)
- CHCHD7 (coiled-coil-helix-coiled-coil-helix domain containing 7)
- COL4A3 (collagen type IV alpha 3 chain)
- CRISP1 (cysteine rich secretory protein 1)
- CUL5 (cullin 5)
- CYB5R1 (cytochrome b5 reductase 1)
- CYP1A2 (cytochrome P450 family 1 subfamily A member 2)
- FOSL1 (FOS like 1, AP-1 transcription factor subunit)
- FOXF1 (forkhead box F1)
- HSPA1A (heat shock protein family A (Hsp70) member 1A)
- IL13RA1 (interleukin 13 receptor subunit alpha 1)
- IL16 (interleukin 16)
- IL21R (interleukin 21 receptor)
- KRT4 (keratin 4)
- LGI1 (leucine rich glioma inactivated 1)
- LOC100499177
- NR0B1 (nuclear receptor subfamily 0 group B member 1)
- NRF1 (nuclear respiratory factor 1)
- OTOF (otoferlin)
- PHGDH (phosphoglycerate dehydrogenase)
- PLS1 (plastin 1)
- PPP2R3C (protein phosphatase 2 regulatory subunit B''gamma)
- PRCP (prolylcarboxypeptidase)
- RASGRF1 (Ras protein specific guanine nucleotide releasing factor 1)
- RETREG2 (reticulophagy regulator family member 2)
- SEC61A2 (SEC61 translocon subunit alpha 2)
- SHTN1 (shootin 1)
- SORBS3 (sorbin and SH3 domain containing 3)
- TCTA (T cell leukemia translocation altered)
- TERF2IP (TERF2 interacting protein)
- TIPARP (TCDD inducible poly(ADP-ribose) polymerase)
- TRIM13 (tripartite motif containing 13)
- USP14 (ubiquitin specific peptidase 14)
- VPS26C (VPS26 endosomal protein sorting factor C)
- ZNF451 (zinc finger protein 451)

Down-regulated or lower (75):
- ABCA5 (ATP binding cassette subfamily A member 5)
- ABCA6 (ATP binding cassette subfamily A member 6)
- ADAM22 (ADAM metallopeptidase domain 22)
- AKT1 (AKT serine/threonine kinase 1)
- APOOL (apolipoprotein O like)
- AQP1 (aquaporin 1 (Colton blood group))
- ASAH1 (N-acylsphingosine amidohydrolase 1)
- ATP2C1 (ATPase secretory pathway Ca2+ transporting 1)
- BCL2L10 (BCL2 like 10)
- BDH2 (3-hydroxybutyrate dehydrogenase 2)
- BSPRY (B-box and SPRY domain containing)
- BTD (biotinidase)
- CALY (calcyon neuron specific vesicular protein)
- CARMIL1 (capping protein regulator and myosin 1 linker 1)
- CCNC (cyclin C)
- CD7 (CD7 molecule)
- CD8B (CD8 subunit beta)
- CDC16 (cell division cycle 16)
- CDC25B (cell division cycle 25B)
- CDK10 (cyclin dependent kinase 10)
- CDKL5 (cyclin dependent kinase like 5)
- CDKN2D (cyclin dependent kinase inhibitor 2D)
- CHRNA4 (cholinergic receptor nicotinic alpha 4 subunit)
- CIAO3 (cytosolic iron-sulfur assembly component 3)
- CILP (cartilage intermediate layer protein)
- CLDN9 (claudin 9)
- CMAS (cytidine monophosphate N-acetylneuraminic acid synthetase)
- CPSF4 (cleavage and polyadenylation specific factor 4)
- DDOST (dolichyl-diphosphooligosaccharide--protein glycosyltransferase non-catalytic subunit)
- DDX27 (DEAD-box helicase 27)
- DDX28 (DEAD-box helicase 28)
- ECEL1 (endothelin converting enzyme like 1)
- EED (embryonic ectoderm development)
- EID1 (EP300 interacting inhibitor of differentiation 1)
- FAM149B1 (family with sequence similarity 149 member B1)
- FOLH1 (folate hydrolase 1)
- FZR1 (fizzy and cell division cycle 20 related 1)
- GAPDH (glyceraldehyde-3-phosphate dehydrogenase)
- GFI1B (growth factor independent 1B transcriptional repressor)
- GYS1 (glycogen synthase 1)
- HDC (histidine decarboxylase)
- HMOX1 (heme oxygenase 1)
- IDE (insulin degrading enzyme)
- IGF1R (insulin like growth factor 1 receptor)
- IGFALS (insulin like growth factor binding protein acid labile subunit)
- KIAA0485
- KRT10 (keratin 10)
- KXD1 (KxDL motif containing 1)
- LAGE3 (L antigen family member 3)
- LSR (lipolysis stimulated lipoprotein receptor)
- MAP2K2 (mitogen-activated protein kinase kinase 2)
- MAP2K4 (mitogen-activated protein kinase kinase 4)
- MAPKAPK5 (MAPK activated protein kinase 5)
- MPP3 (MAGUK p55 scaffold protein 3)
- MTMR7 (myotubularin related protein 7)
- MYL9 (myosin light chain 9)
- NPC1 (NPC intracellular cholesterol transporter 1)
- NPR2 (natriuretic peptide receptor 2)
- NR3C1 (nuclear receptor subfamily 3 group C member 1)
- OPLAH (5-oxoprolinase, ATP-hydrolysing)
- PROS1 (protein S)
- PSME2 (proteasome activator subunit 2)
- PTMA (prothymosin alpha)
- RFPL2 (ret finger protein like 2)
- RPL18 (ribosomal protein L18)
- SH3BP5 (SH3 domain binding protein 5)
- TGFBR2 (transforming growth factor beta receptor 2)
- TICAM1 (TIR domain containing adaptor molecule 1)
- TIMM17B (translocase of inner mitochondrial membrane 17B)
- TMCO1 (transmembrane and coiled-coil domains 1)
- TOP2A (DNA topoisomerase II alpha)
- WASF3 (WASP family member 3)
- XBP1 (X-box binding protein 1)
- XPNPEP2 (X-prolyl aminopeptidase 2)
- ZKSCAN4 (zinc finger with KRAB and SCAN domains 4)

Set: CPC015 A549 24H-flurandrenolide-10.0
